Set: CRCGN017_MCF10A.WT.HP_24H:I24
Species: Homo sapiens
Database: Harmonizome dataset Carcinogenome Chemical Perturbation Carcinogenicity Signatures
Description: methyleugenol 11.33 um perturbation at 24 h in MCF10A.WT.HP (Carcinogenome)
Set type: small molecule perturbation
Association: gene-small molecule perturbation associations by differential expression of gene following small molecule perturbation
Measurement: gene expression by L1000 assay

Increased expression (12):
DUSP11, DYRK3, CNRIP1, TBPL1, UGDH, ACAA1, PDLIM1, POLD4, LUM, RHOG, PRR7, CADM1

Decreased expression (23):
HMGCS1, MSMO1, NUP85, HMG20B, COG7, CDKN1B, CREG1, KCTD2, RXYLT1, SAP30BP, RALA, ATP5PD, MRPS7, TIMM22, XPNPEP1, LCMT1, PAIP1, PALB2, RNFT1-DT, SERPINB4, GTF3C1, LIPG, NLRX1
